Organism: Homo sapiens
Source: Enrichr library RNA-Seq Disease Gene and Drug Signatures from GEO
Set type: genes differentially expressed between conditions of a GEO RNA-seq study
Resource: http://www.ncbi.nlm.nih.gov/geo/

Up-regulated or higher (497):
MTPN, PTBP3, ATF3, NUCKS1, CAMSAP2, PIK3C2A, GPBP1L1, AGO2, STT3A, CLDN12, CDKN1B, CSNK1D, ARHGEF5, KMT2C, SOCS7, DIP2B, RNF11, SAT1, SUDS3, TMED2, DICER1, CDC73, BRD2, ARHGEF12, SLC38A2,
ENO1, EEF1A1, ETV1, SCAF11, EIF4A2, NFKBIZ, SRSF11, UNC119B, PTPDC1, SCRN1, SNX27, HACD3, ZBTB20, ADAR, MT-ND6, NPEPPS, NCOR2, SRP72, YWHAZ, REST, IGF2R, PLEKHB2, CUX1, GDI1, NAA50,
KDM5B, GALNT10, RBM33, SEL1L, RPL39, MT-ND3, ATG12, XPO7, DDX21, ARIH1, KDM7A, SMARCC1, HIPK1, NCOA3, ITGB1, GATAD2B, BLTP1, COPZ1, CSDE1, PAIP2, CLCN3, HECTD1, DDX3X, KDM3A, UBR5,
CCNY, ATXN2L, EGLN1, NAMPT, GOPC, RPS27, DYNC1LI2, ABCC11, EIF4B, RAB5B, CSNK1A1, GLUD1, NUFIP2, MCFD2, MT-ND4, ELL2, EDEM3, USP54, RELN, TES, EPB41L4B, PRRC2C, GARS1, VEGFA, GXYLT1,
LDHA, PPP2R5E, XPOT, PBRM1, ERRFI1, RC3H1, MEF2D, RPL35A, SMAD5, EIF1, ZC3H11A, FAM91A1, CLK3, KLHDC10, UBE2H, HIPK3, FNDC3A, PON2, ZNF609, ERN1, ELK4, COX7C, PRPF8, TMSB10, IREB2,
SLC7A11, BRD4, BTG1, GABPA, TP53INP1, SESN3, CHD2, RAB7A, CLK2, NUP58, CD164, GSE1, ARFGEF3, AK4, RAP1B, ESRP1, NEBL, SLC25A36, C11orf58, UBE2R2, PLCG2, WASL, MTRNR2L12, YOD1, PUM1,
AVL9, LPP, TMED10, UBE2G2, DDX17, DDR1, NGRN, USP9X, KDM6B, TGOLN2, GFPT1, ZNF24, CYCS, MBNL1, CLIP1, MED13, FOXJ3, TBC1D15, DNAJB9, PABPC1L, SRRM2, ZNF121, EXTL3, UBQLN1, PRKAB2,
CASK, TNPO1, RIC1, YAP1, DUSP8, HMBOX1, TTC17, RPS23, SRXN1, TXNRD1, USP34, PTPN11, FEM1C, CDKN1A, HSPB1, RPL15, CRK, ZSWIM8, IFRD1, SEC24C, WDR26, MAP3K9, NKTR, BAG6, BTAF1,
GADD45A, DVL3, MLEC, MIDEAS, PIKFYVE, WASF2, CDK6, ACVR1B, TMEM167A, XPO1, RPL26, TMEM178B, WASH5P, RPL29, PSD3, ABLIM1, RBFOX2, LARP4, RPL21, C6orf62, CNOT1, PPP1CB, PFKFB3, ZKSCAN1, NR1D2,
ZNF292, REEP3, DMTF1, MAP4, ADAM17, ATP9A, PTEN, HILPDA, RPS4X, TUBA1A, CERS2, OGT, FTH1, RABGGTB, RPL27, MTRNR2L8, PTPN13, NFE2L1, RPL34, KHNYN, DST, ARHGEF2, PPP2CB, DDIT3, MOB3B,
RIOK3, SRPRA, RCC2, KIF1B, IRF6, ARL5B, CLK1, CNOT7, ELF3, ZFAND5, DSG2, ENTPD4, LCOR, CALU, MED13L, DCTN2, NFAT5, MARS1, RPS18, H3-3B, RPL37, CDV3, LMBR1L, SFXN1, MYO1C,
RPS11, ALCAM, WSB1, KIAA1958, TPT1, CAPZA1, MT-CYB, ANKRD52, HSPA9, SARS1, PSME4, PPP4R3B, COXFA4L2, RPL31, DUSP1, TXNIP, MCL1, ARL1, SF3B1, RSRC2, MT-ND1, CTDSP2, SLC9A1, TMEM123, JMJD1C,
STX16, PJA2, SLC25A37, LIMCH1, CEBPG, NF1, GIGYF2, BMF, SCAMP1, CPD, HSP90AA1, DOCK3, FBXO42, SEMA6A, ATF6, TNPO2, NCKAP1, BNIP3L, CTNND1, ARPP19, JMY, TWF1, CDC50A, SEC63, SCARB2,
RAB21, DYRK2, AGO4, DUSP16, CIB1, RAD23B, ACTR2, RPL23AP42, SERINC3, MEF2A, DAZAP2, SOX4, AFF4, ESYT2, G3BP2, CCNL2, ID3, MAL2, MKNK2, NEK9, RPS29, NPLOC4, JUN, MT-CO2, ITGA5,
MT-ND4L, CYP1A1, SLC11A2, GBE1, MBD6, BAZ2A, GTPBP2, IL6ST, RNF38, SNHG32, ANKZF1, TBL1XR1, LENG8, TCP11L2, MCCC2, MTND6P4, GTF2I, ARF3, DCP2, H3-3A, TMEM184B, ZBTB37, MT-ATP6, SEC61A1, MYL12A,
PNISR, GPATCH2L, SARAF, PCBP2, SETD5, STAG2, FNBP1L, HIPK2, OS9, MARF1, PAWR, NSD3, KLF3, MTRNR2L1, EIF4EBP2, DHX15, POFUT4, MT-ND2, KLHL24, ARRDC3, ONECUT2, ABHD2, SBNO1, MT-ND5, CCNL1,
YBX1, AGR2, NDRG1, STK35, HSPA5, RBCK1, RPL17, MOB1A, MTATP6P1, RPL13A, ACVR2B, KPNA6, SP1, KIF5B, HMGCS1, RNMT, B4GALT1, SLK, DDX6, TPCN1, CLGN, NR2C2, RAB18, DOK6, PURB,
GPI, RBM39, CELF1, UHMK1, SLC7A2, MT-CO3, RBPJ, FOSL2, TSKU, P4HA1, PHF21A, FAM168B, DLGAP4, MAP1LC3B, PEA15, MDM4, BBX, SH3GLB1, RIMKLB, SERTAD2, TAOK1, SRRM1, GANAB, MGST1, ARID1A,
TM9SF3, ITPRID2, RELA, RPL30, DPYSL3, ITGAV, TSC22D1, ISCU, RNF44, PHC3, MBTPS1, AP3S2, RAB6A, LARP4B, SFT2D2, TMEM106B, ANKHD1, ATXN1, RHOB, CDC42, PNRC2, CCNC, SPAG9, SETD7, AHR,
PPP3CA, CIRBP, MAP2, RO60, IRF2BP2, RPL9, TOMM20, RLIM, ADAM10, FAM13A, DTNA, WNK1, DDX39B, IL6R, LAMC1, CGGBP1, TFRC, CCNT1, ENO2, MKLN1, SPRING1, PCNP

Down-regulated or lower (494):
AC010970, AC104534, AC240274, ACADVL, ACTB, ACTG1, ACTN4, AGPAT3, AGRN, AHCY, AHNAK, AKAP12, ALDH1A1, ALDH3A2, ALDH9A1, ALDOA, ALDOC, AMFR, ANGPTL4, ANKRD11, ANP32B, ANP32E, ANXA5, AP3D1, APLN,
APLP2, APP, AR, ARL6IP1, ARL6IP4, ASNS, ASPH, ASPM, ATAD2, ATP13A2, ATP1A3, ATP2C1, ATP5F1A, ATP5F1B, ATP5F1D, ATP6V1F, AURKB, AZIN1, BAZ1B, BLTP2, BORCS6, BSG, C19orf48P, C1QBP, C5orf24,
CACNA1H, CALD1, CALM1, CALM3, CALR, CAPNS1, CAVIN1, CBX6, CCDC47, CCNB1, CCND1, CCT7, CCT8, CDH23, CDKN2C, CDS2, CDYL2, CENPF, CEP250, CFL1, CHCHD2, CHLSN, CKAP2, CKAP5, CKB,
CLIP2, CLSTN1, CLU, CMC2, CNBP, CNOT12, COX20, COX6A1, CPLX2, CPT1A, CRABP2, CRELD2, CS, CTBP1, CTNNA1, CTXN1, CYC1, CYP1B1, CYP51A1, DCTN1, DDAH1, DHCR24, DHFR, DHRS2, DLD,
DNAJC5, DNMT1, DSP, DUSP2, DUT, DYNC1H1, ECH1, ECHS1, ECI1, EEF1A2, EEF1D, EEF1G, EEF2, EFCAB14, EHMT2, EID1, EIF1AX, EIF3C, EIF3H, EIF4A3, EIF5A, EMC10, ENDOG, ENOPH1, EPPK1,
EPRS1, ESRRA, ETFB, FAM219B, FAM234B, FASN, FAU, FBL, FBXO21, FGFR3, FKBP4, FKBP8, FLNC, FLOT1, FN1, FOXA1, FUS, GAPDH, GATA2, GCN1, GDF15, GLO1, GNAS, GNS, GPAA1,
GPR107, GPT2, GPX4, GRAMD4, GTF2IP4, GYS1, H1-0, HACD2, HADHA, HAX1, HBA2, HDAC1, HDAC5, HDGF, HDLBP, HELZ2, HES7, HK1, HLTF, HMG20B, HMGB1, HMGB2, HMGN1, HMGN2, HNRNPA1,
HNRNPA2B1, HNRNPC, HNRNPD, HNRNPL, HNRNPM, HNRNPR, HNRNPU, HNRNPUL2-BSCL2, HP1BP3, HSDL2, HSP90AB1, HSP90B1, HSPB6, HSPD1, HTT, IER2, IER5, IGFBP3, IMPA1, IMPDH2, INTS1, IQSEC2, IRAK1, IRF2BP1, IRF2BPL,
ITGB5, JADE2, JUND, KCP, KCTD20, KDM4B, KHDRBS1, KIAA1671, KIF1A, KIF22, KLHDC4, KLK1, KLK4, KPNB1, KRT8, KTN1, LAPTM4B, LARGE2, LASP1, LDHB, LMNA, LMNB1, LMNB2, LONP1, LONP2,
LOXL2, LRRFIP2, LYN, MACROH2A1, MAGEC2, MAP7D1, MAPK4, MAPK8IP1, MARCKS, MATR3, MAZ, MCM4, MDC1, MDH1, MDK, MEN1, METTL9, MIDN, MIF, MKI67, MORF4L2, MPRIP, MRFAP1, MTDH, MTHFD1,
MTHFD2, MUC13, MYH14, MYH9, MYO10, MYO18A, NBPF1, NCAPD2, NDUFB5, NELL2, NKX3-1, NME2, NOC2L, NOL7, NONO, NOP53, NPM1, NR5A2, NUCLEOLIN, NUDT3, NUMA1, NUSAP1, NXPH4, OAZ1, OXSR1,
PABPC1, PABPC4, PAICS, PAK4, PARK7, PARP1, PCK2, PCNA, PCNT, PDIA3, PDK4, PDS5A, PEBP1, PEG10, PFKL, PFKM, PFN1, PGAM2, PGK1, PHGDH, PHLDB2, PIEZO1, PIM3, PITPNA, PKD1,
PKD1P1, PKM, PKN1, PLEC, PLK1, PLOD1, PLOD2, PLOD3, PLXNB2, POLR2A, POLR2E, POLR2F, PPA1, PPFIA4, PPIA, PPP1R16A, PPP2R1A, PRC1, PRDX2, PRDX4, PRDX6, PREX1, PRKDC, PRPF6, PRRC2A,
PSAP, PSAT1, PSIP1, PSMA7, PTBP1, PTCD1, PTMA, PTMS, PTPRF, PTTG1IP, PYGL, QSOX1, RAB11FIP3, RABL6, RACGAP1, RACK1, RALBP1, RAN, RASA4, RBM8A, RECQL4, REPIN1, RHOA, RMDN3, RMND5A,
RNPEP, RP11-572P18, RPA1, RPIA, RPL10, RPL12, RPL13, RPL14, RPL18, RPL18A, RPL19, RPL23, RPL28, RPL3, RPL41, RPL6, RPL7, RPL7A, RPL8, RPL9P8, RPLP0, RPLP1, RPLP2, RPN1, RPS15,
RPS19, RPS2, RPS20, RPS2P5, RPS3, RPS3A, RPS5, RPS6, RPS9, RPSA, RRM1, RSRP1, RTN3, SACK1H, SAE1, SAPCD2, SCUBE2, SDHA, SEPHS2, SERBP1, SET, SF3B2, SF3B3, SFXN3, SHMT2,
SKP1, SLBP, SLC25A1, SLC25A23, SLC25A3, SLC25A5, SLC25A6, SLC39A14, SLC3A2, SLC43A2, SLC44A2, SLC4A2, SLC7A5, SLIT1, SMAP2, SMARCA4, SMARCC2, SMC1A, SMC2, SMC3, SMC4, SMG6, SNX5, SNX9, SON,
SPINT2, SPOCK2, SPTAN1, SREBF2, SRRM4, SRRT, SRSF9, SSRP1, SSTR1, ST13, ST3GAL1, STK40, STMN3, SUMF2, SURF4, SYNPO2, SYTL2, TADA3, TARS1, TBC1D16, TBX3, TCAF1, TIMELESS, TLE5, TLN1,
TM7SF2, TMEM141, TMEM33, TMEM54, TMPO, TNRC18, TOMM22, TOP2A, TPI1, TPM3, TPX2, TRAP1, TRIM28, TRIR, TSPYL1, TUBA1B, TUBB4B, TUFM, UBA1, UBB, UBC, UBE2S, UBTF, UBXN7, UNC13A,
UNC13B, UQCRC2, VASP, VDAC2, VEZT, VGF, WDR45B, WRNIP1, WSB2, XRCC6, YARS1, YBX3, YWHAH, ZBTB10, ZDHHC2, ZFHX3, ZNF37A, ZNF664, ZNF789

Gene list: GATA2 Ch-CRPC (22Rv1-DR culture (AR-)) Knockdown GSE58966
Study: GSE58966
